LJP006 MCF7 24H-mitoxantrone-3.33
Homo sapiens, Enrichr library LINCS L1000 Chem Pert

Set type: genes differentially expressed after treatment with a drug or compound
Resource: https://clue.io/

Up-regulated or higher (122):
PSMB9, CSTA, AKR1B1, CD44, IER5, SULF1, UQCRQ, PTCH1, PALLD, ATF3, PCCA, FOSB, ARG2, NPDC1, BSG, HSP90B1, AXL, TP53TG1, LRPAP1, CTSS, ZMAT3, HLA-DQA1, GADD45B, ABCC5, TMEM45A,
RPS4Y1, ECM1, FOSL1, MS4A4A, DHRS2, CDKN1A, MAOA, KCNMA1, ZDHHC11, TXNIP, ANOS1, UQCR11, CD81, ALDH1A3, VIM, IFI6, MLLT11, ALDOC, CCN1, TSPAN7, DDB2, ITGA3, PCK1, CTSL, SCPEP1,
IFITM1, IGFBP2, CSRP2, S100A4, IRS2, CDH3, BCHE, RPS11, MT1X, FEZ1, IGFBP7, COLEC12, CPM, PFKM, PMAIP1, TMEM47, GRN, LGMN, AKAP12, SERPINE2, TIMP3, TKTL1, GPX1, ADGRF5, CD59,
HLA-C, GADD45A, OPHN1, GM2A, S100A2, GPX3, DNAJC6, PLAU, ADORA2B, CLGN, AMIGO2, CAST, HBEGF, GAA, SERPINF1, MFAP5, COX6A1, GABARAPL1, CCND2, ALDH5A1, RAMP1, PIK3IP1, ADD3, TSPAN12, GCLC,
HLA-B, GSTM3, EIF5A, HSD11B1, CCN2, DDX3Y, PVALB, BTG2, CYFIP2, GSTP1, ETS2, MIR22HG, ATP6V0E1, STC1, CTSB, YPEL5, APOD, SAT1, EPHX1, CCL18, SFN, IGFBP3

Down-regulated or lower (81):
ADNP, ARID1A, ASPM, ATAD2, AURKA, BARD1, BCL2, BRCA1, CA12, CCNA2, CCNB2, CCNF, CDCA4, CENPA, CHI3L1, CHI3L2, CREB1, DBF4, DICER1, DKK1, DLGAP5, DNAJB1, E2F8, ELP1, GATA3,
GREB1, H2AX, HMGB2, HOXC6, HSPA8, IGF1R, IGKC, JCHAIN, KIF11, KIF20A, LTF, MELK, MYB, MYBL1, MYC, NDC80, NET1, NOL11, PARP2, PBK, PCM1, PDS5A, PLK1, PLK4, POLE2,
POLR2I, PRC1, PRIM1, QKI, RIOX1, SCGB2A1, SERPINA1, SERPINA3, SLC35A1, SMC3, SMC4, SORL1, SPC25, STC2, SUV39H1, TACSTD2, TAF5, TCF7L2, TIMM9, TMEM97, TMPO, TNS3, TOP2A, TTK, USP13,
USP7, VANGL1, XBP1, XIST, ZNF146, ZNF217
